# PAX5

Organism: Homo sapiens
Source: Harmonizome dataset CM4AI KOLF21J CRISPRi Gene Perturbation Atlas
Set type: gene perturbation
Association: gene-gene perturbation associations by differential expression of gene A following perturbation of gene B
Measurement: gene expression by RNA-seq

paired box 5. This gene encodes a member of the paired box (PAX) family of transcription factors. The central feature of this gene family is a novel, highly conserved DNA-binding motif, known as the paired box. Paired box transcription factors are important regulators in early development, and alterations in the expression of their genes are thought to contribute to neoplastic transformation. This gene encodes the B-cell lineage specific activator protein that is expressed at early, but not late stages of B-cell differentiation. Its expression has also been detected in developing CNS and testis and so the encoded protein may also play a role in neural development and spermatogenesis. This gene is located at 9p13, which is involved in t(9;14)(p13;q32) translocations recurring in small lymphocytic lymphomas of the plasmacytoid subtype, and in derived large-cell lymphomas. This translocation brings the potent E-mu enhancer of the IgH gene into close proximity of the PAX5 promoter, suggesting that the deregulation of transcription of this gene contributes to the pathogenesis of these lymphomas. Alternative splicing results in multiple transcript variants encoding different isoforms. [provided by RefSeq, Jul 2013] (NCBI Entrez Gene Database, 5079)

Increased expression (217):
PRB2 ACADL AREG SPATA9 ADAD2 GREM1 GPR179 PGM5 PDYN NXPH3 HTR4 IL10RA FAM186A AKR7L FGF21 CARNS1 DDC SLC10A6 MPP4 CCDC163 TIE1 MYLK2 ODAPH CPB1 GRM6
VN1R1 TRPV6 IL15 TRIM42 PPARGC1A IL22RA1 ENPP7 SPNS2 ASPDH NAPSA KCNE1 TREM2 CHADL SCN2B CD209 TMEM176B SLC23A3 ADGB MKI67 C1orf141 RSPO3 NFAM1 FOLR2 MTTP ARRDC5
HES3 MUC6 C8orf48 RFPL2 HCRTR1 XPNPEP2 CFHR3 WASL-DT H3-5 GPAT3 KY ZAR1 UNC93A ROPN1B AVPR1B LY6S FMO2 CCDC9B TMEM275 MYOCOS REELD1 INSYN1 SMIM35 CFAP276 DEFB131B
TRARG1 MAB21L4 CCN5 DEPP1 TAF9B LMNTD1 ACSL5 C1QL3 CFAP45 GDF10 TLR1 DMBX1 HPR ZSWIM2 PTPRH OR2A1 PRR4 CELA2A PGA5 MYEOV FOXC1 RAB36 TSPAN1 TAF1L TUBA4B
TAS1R1 TIMD4 ARHGAP15 SRL TBC1D28 CTAGE4 NANOGNB C2orf66 WFDC6 GOLGA6B ARG1 FIBIN ENTPD3 HHLA2 KLHL1 CSF3R CALML6 SCGB1A1 BMX MYF6 TCEA3 NLRC4 OLFML1 TEKT1 RGCC
CD300LF IBSP RGS8 CYTH4 RBBP8NL TYR KCNA2 GJB6 STH LY9 B4GALNT2 ITGA8 FAM135B ZNF843 ZNF841 CD200R1 TPPP2 GFRAL GSTA1 GOLGA8N PRR15L CD22 CACNG3 LY6G5C GPR61
TMPRSS15 TMEM88 RAB7B SLX1B GPR17 ISX PADI4 SYTL5 ANXA2R ACKR1 FUT5 TEX35 SPINK13 PPP1R3C TLDC2 CYP4Z1 OR5A1 RASGRF1 TRAF7 RERGL CYP27A1 SLC39A14 TMEM100 PPP1CA TIMM29
EMD ERI1 DPH6 ATXN7 BAZ1A MCM4 ACSF2 NF1 KRT7 LAMC2 RANBP3L CTRL SRP9 PARP15 CKM PLEKHO1 YIF1A ZNF786 WDR27 UBE2G2 BEX5 LEP CREB3L2 NFIA NTF3
BPNT1 HDAC4 PCCB RCAN2 ZBTB9 MACF1 PPP2CB TMEM183A TIMM44 GSS CLDND2 APOBEC3C ADAT2 E2F2 NBPF9 ZNF397 PSMA7

Decreased expression (108):
H2BC13, C3orf49, LBP, LPAR2, XIRP2, SNAP91, NEXMIF, GOLGA6L7, FBXO6, SLC39A12, VCX, CORO2A, ELF4, PPP1R3A, CD8B, CYP2J2, TLCD2, ATP5MGL, SERPINE1, SMUG1, SIM1, LMNTD2, EOLA1, BHLHE41, TRPA1,
GDF6, MS4A13, THPO, LBHD1, PCDHB9, LRRTM2, FGF18, NACA2, TTLL10, SLC14A1, HSD17B13, SV2B, CNR2, ART4, PRRT1B, HLA-DMB, GALNT12, ATCAY, CSE1L, NPIPB12, HNRNPA1L2, XPO6, CBX1, RNF103, CEP350,
MARCHF2, CRHR2, ZNF225, TCP11L2, MVB12B, ZCCHC2, DUSP4, DDI2, PHYHIP, TRIM68, PSD, ZDHHC9, ATP6V0A1, AIFM2, ATAD2B, SLC2A4, POLR2C, SHANK2, EHHADH, DACT2, EVI5L, SLC27A4, SLC37A1, SMIM17, ATP6V1C2,
CPM, ZNF439, KCNQ4, KCTD7, PPP3CB, CCL2, TMEM70, DUSP5, SF3B4, PTPRN2, FBLIM1, ALDH1L1, PSTPIP2, HAT1, PSME2, IPPK, DENND6B, BMP4, ZNF771, TLE2, RARG, CFAP418, RCN3, KLHL26, UBA52,
MDGA2, B3GALNT1, SAXO1, GLI2, EPOR, PDLIM1, FBXO44, ARHGAP4
